BRD-K04853698_LDN-193189_HEPG2_24_h_0.04_um
Homo sapiens, Harmonizome dataset LINCS L1000 CMAP Signatures of Differentially Expressed Genes for Small Molecules

Set type: small molecule perturbation
Association: gene-small molecule associations by differential expression of gene following small molecule perturbation
Measurement: gene expression by L1000 assay

Increased expression (47):
APP, RNASET2, LEF1, RNASE1, IGFBP4, RELB, WT1, PHLDA1, PDGFC, 1060P11.3, ICAM1, MARCKS, PLAT, ABHD2, TACSTD2, G0S2, CSGALNACT1, SOX4, JMJD6, KRT18, MLPH, CHST15, KDM5D, TNS3, PHLDA2,
AMIGO2, GASK1B, ACBD3, DUSP6, CCN2, LXN, EIF1AY, TRIB2, COL11A1, VWF, CX3CL1, TNFRSF21, DDX3Y, MARCKSL1, CD9, CD36, CAST, CEACAM1, CRISPLD2, TMPRSS2, TM4SF1, MUC5B

Decreased expression (35):
- AKR1C2 (aldo-keto reductase family 1 member C2)
- ASPA (aspartoacylase)
- BEX1 (brain expressed X-linked 1)
- BLNK (B cell linker)
- CCND2 (cyclin D2)
- CEBPA (CCAAT enhancer binding protein alpha)
- CES1 (carboxylesterase 1)
- CLIC4 (CLIC family member 4)
- COBL (cordon-bleu WH2 repeat protein)
- CXCL9 (C-X-C motif chemokine ligand 9)
- DAPK1 (death associated protein kinase 1)
- DIO1 (iodothyronine deiodinase 1)
- DMD (dystrophin)
- EML1 (EMAP like 1)
- FEZ1 (fasciculation and elongation protein zeta 1)
- FGFR3 (fibroblast growth factor receptor 3)
- FGFR4 (fibroblast growth factor receptor 4)
- GATM (glycine amidinotransferase)
- GLDC (glycine decarboxylase)
- GLUL (glutamate-ammonia ligase)
- GRWD1 (glutamate rich WD repeat containing 1)
- GSTA1 (glutathione S-transferase alpha 1)
- ID2 (inhibitor of DNA binding 2)
- ITM2A (integral membrane protein 2A)
- MCM3 (minichromosome maintenance complex component 3)
- PTPRZ1 (protein tyrosine phosphatase receptor type Z1)
- RAB31 (RAB31, member RAS oncogene family)
- REEP1 (receptor accessory protein 1)
- RNF128 (ring finger protein 128)
- RRAS2 (RAS related 2)
- SPINK1 (serine peptidase inhibitor Kazal type 1)
- SWAP70 (switching B cell complex subunit SWAP70)
- TMEM131L (transmembrane 131 like)
- VAV3 (vav guanine nucleotide exchange factor 3)
- XIST (X inactive specific transcript)
